Organism: Homo sapiens
Source: Enrichr library RummaGEO DrugPerturbations 2025
Set type: genes differentially expressed after treatment with a drug or compound
Resource: https://rummageo.com/

Up-regulated or higher (1541):
AAAS, AARS1, ABCA7, ABCB1, ABCB6, ABCB8, ABCF3, ABHD16A, ABHD3, ABHD5, ABL1, ABO, ACAA1, ACCS, ACKR1, ACKR4, ACP2, ACRBP, ACSM3, ACSS2, ADAM19, ADAM8, ADAMTS14, ADAMTS3, ADAMTSL4,
ADAMTSL5, ADD2, ADIPOR1, ADORA2B, ADPRH, AFMID, AGK, AGL, AGPAT1, AGPAT4, AHDC1, AHSP, AIDA, AIF1L, AIFM2, AK1, AKAP8L, AKR1C3, AKR1E2, ALAS2, ALDOC, ALOX5, AMDHD2, AMFR, AMHR2,
AMPD3, AMZ1, ANAPC11, ANAPC16, ANAPC7, ANGPT1, ANK1, ANKHD1-EIF4EBP3, ANKMY2, ANKRD18B, ANKRD33, ANKRD37, ANKRD9, ANP32B, ANXA1, ANXA2, ANXA5, ANXA7, AP2A1, AP2B1, AP2M1, APLNR, APOBEC3C, APOC1, APOL2,
APOO, AQP10, AQP3, ARC, ARF5, ARFIP2, ARG2, ARHGAP24, ARHGEF11, ARID3A, ARID3B, ARL15, ARL4A, ARMCX1, ARMCX3, ARMCX6, ARRDC3, ARRDC4, ARVCF, ASAH2, ASAP3, ASB12, ASH2L, ASIC3, ASIC4,
ASNS, ATF3, ATF4, ATF5, ATF6, ATF7IP2, ATG2A, ATG4A, ATG9A, ATOX1, ATP1A4, ATP1B2, ATP1B3, ATP5F1E, ATP5IF1, ATP5MG, ATP6V0A2, ATP6V0C, ATP6V0D1, ATP6V1B2, ATP6V1D, ATP6V1E1, ATP6V1F, ATP6V1G1, ATP7B,
B3GAT3, B4GALNT1, BAG2, BAG3, BAG6, BAHD1, BAIAP2, BBC3, BBLN, BBS4, BCAR1, BCL2L1, BCL2L13, BCL6, BCL6B, BEND7, BEX2, BEX4, BHLHE40, BIRC2, BIRC5, BIRC7, BLOC1S1, BLVRB, BMP10,
BMP6, BNIP3L, BOLA3, BPGM, BRD8, BSDC1, BTG2, BUD31, C11orf96, C14orf119, C17orf113, C19orf25, C19orf81, C19orf84, C22orf39, C2CD2L, C2orf68, C4orf33, C5orf63, C6orf47, C6orf89, CA2, CA8, CADM2, CALCOCO1,
CALU, CANT1, CAPN1, CAPN2, CARHSP1, CARS1, CASP3, CASP9, CASS4, CASTOR2, CAV2, CAVIN2, CBFA2T3, CCDC120, CCDC47, CCDC71L, CCDC8, CCHCR1, CCND3, CCNDBP1, CCNG1, CCNI, CCNL2, CCNY, CD2AP,
CD52, CD53, CD59, CD63, CD69, CDC14A, CDC25C, CDC42BPA, CDC42BPB, CDC42BPG, CDC42EP1, CDC42EP4, CDC42SE1, CDC42SE2, CDC45, CDCA5, CDH24, CDHR1, CDK11A, CDK5, CDKN2C, CDPF1, CELF1, CELSR2, CENPN,
CENPT, CEP170B, CFAP161, CFAP251, CFLAR, CHD7, CHFR, CHMP4C, CHORDC1, CHPT1, CHRD, CHST3, CIB2, CISH, CIZ1, CKB, CLCC1, CLCN3, CLDN12, CLDN7, CLIC1, CLN8, CMAS, CMC2, CMTR1,
CNKSR3, CNOT10, CNOT12, COA1, COCH, COG4, COL18A1, COL25A1, COL6A5, COLEC11, COLGALT2, COMT, COPG2, COPZ1, COQ4, CORO1B, CORO1C, COX7C, COXFA4, CRACR2B, CRADD, CREB3L4, CREG1, CRELD1, CREM,
CRKL, CRY1, CRYM, CRYZ, CSAD, CSAG1, CSAG2, CSAG3, CSMD1, CSNK2B, CSRNP1, CT45A1, CT45A10, CT45A8, CT47A12, CT55, CTAG2, CTCFL, CTDSP2, CTNNA1, CTNND1, CTNS, CTSB, CTSL, CUL4B,
CUL7, CXCL3, CYB561, CYB561A3, CYB5R1, CYP51A1, CYSTM1, DBN1, DBNDD2, DCAF4L2, DCAF6, DCAKD, DCP2, DCTN2, DDAH2, DDIT3, DDIT4, DDR1, DDX23, DDX5, DDX53, DECR1, DGCR2, DGCR6L, DGCR8,
DHCR24, DHCR7, DHDH, DHRS11, DHRS13, DHRS2, DHX38, DIABLO, DIRAS3, DMD, DMPK, DMRTB1, DMWD, DNAH14, DNAJC21, DNAJC6, DNAJC9, DNMT3B, DNPEP, DOK7, DOLK, DOLPP1, DPH5, DPM2, DTNBP1,
DTX2, DUOX2, DUS4L-BCAP29, DUSP12, DUSP13A, DUSP14, DUSP8, DVL1, DXO, DYNLL2, DYRK1B, E2F7, ECHDC3, ECI2, ECM1, EEF1E1, EEIG2, EFHD1, EGF, EGFL7, EGLN3, EGR1, EHBP1L1, EHD1, EHD2,
EIF1, EIF1B, EIF2AK1, EIF3I, ELAPOR2, ELL2, ELOF1, ELOVL1, ELP6, EMC10, EMC3, EME2, EMP3, ENO2, ENPP3, ENSA, EPAS1, EPB41, EPCAM, EPHB6, EPHX2, EPOR, EPPK1, ERAL1, ERBB2,
ERMAP, ERV3-1, ERVK3-1, ESPN, ESRRB, ESS2, ESYT1, ETV1, ETV4, EVA1B, EVC, EXO1, EXOC3L2, EZH2, EZR, F11R, F2RL2, FAM117A, FAM120AOS, FAM131A, FAM171A1, FAM177A1, FAM184A, FAM193B, FAM222B,
FAM229A, FAM234A, FAM3A, FAM50A, FAM53C, FASN, FASTK, FAXDC2, FBH1, FBRS, FBXO7, FCGR2A, FCHO2, FDFT1, FDPS, FECH, FEN1, FERMT3, FGF13, FGFR3, FKBP3, FLNC, FLOT2, FN1, FN3KRP,
FNBP1L, FNDC4, FNIP1, FOXA3, FOXL2, FOXO4, FRMD8, FRRS1, FSCN1, FSD1, FUNDC2, FURIN, FXR2, FYN, FZD4, GAB3, GABARAP, GABARAPL1, GABARAPL2, GABRA3, GABRE, GABRG1, GADD45A, GADD45G, GAGE1,
GAGE12F, GAGE12G, GAGE12J, GAGE13, GAGE2A, GALM, GALNT12, GALNT5, GARIN5A, GARRE1, GARS1, GAS2L1, GATA1, GATA2, GBA2, GDF15, GDF2, GDI1, GGA3, GGH, GGNBP2, GGT7, GHITM, GJD3, GLIS2,
GLOD5, GLRX2, GLYR1, GMPPA, GMPR, GNB1L, GNGT1, GNL1, GOLGA1, GOLGA2, GOLGA8A, GOLT1A, GPANK1, GPAT3, GPR137, GPR158, GPRIN1, GPSM1, GRAMD2B, GRAP2, GRB7, GRID2, GRIN2D, GSE1, GSTT1,
GSTZ1, GTF2B, GTPBP2, GTSF1, GUK1, GYPB, GYPE, H1-2, H2AC11, H2AC25, H2AC4, H2AC6, H2BC11, H2BC12, H2BC21, H2BC4, H2BC5, H3C13, H3C7, H4C15, HAND2, HBA2, HBD, HBP1, HBQ1,
HBZ, HCN3, HDAC4, HDAC5, HDAC6, HDDC2, HDDC3, HECTD3, HEMGN, HEPH, HERPUD1, HES4, HEXIM1, HFM1, HHEX, HIC2, HIGD1A, HINT1, HIRA, HJV, HMBS, HMGA1, HMGCL, HMGCR, HMGCS1,
HMGN3, HNRNPA1, HNRNPLL, HOXB2, HOXB3, HOXB4, HOXB5, HOXB6, HOXB7, HOXB8, HOXC13, HS3ST3A1, HS3ST3B1, HSDL1, HSF4, HSPA1A, HSPA1B, HSPA4, HSPA6, HSPB3, HSPG2, HTR1F, ICAM2, ICAM5, ID1,
IDI1, IER3, IER5, IFI27, IFI27L1, IFI35, IFITM1, IFT20, IFT25, IGF1, IGF2BP1, IGF2BP2, IKBKG, IKZF4, IL20RB, IL23R, IL40, IL6ST, INHBE, INPPL1, INSIG1, INTS11, INTS5, IQCC, IQSEC1,
IQSEC2, ISL2, ISOC1, IST1, ISYNA1, ITGAV, ITM2A, ITPKA, ITPKC, JMJD6, JOSD1, JUN, JUND, JUP, KCMF1, KCNC3, KCNH2, KCNH5, KCNH8, KCNK1, KCNMB3, KCNN4, KCNT2, KCTD11, KCTD2,
KCTD20, KCTD21, KCTD3, KCTD7, KDELR3, KDF1, KDM7A, KEL, KHNYN, KIAA0040, KIAA0513, KIF13B, KIF20B, KIF2C, KIFC3, KLF1, KLF11, KLHDC8A, KLHDC8B, KLHL13, KLHL22, KLHL24, KMT5A, KRABD3, KRT10,
KRT19, KRT8, KSR1, LAMA5, LAMB1, LAMTOR5, LAPTM4B, LARGE2, LASP1, LCN6, LDHD, LDLR, LDLRAP1, LDOC1, LEF1, LEPROT, LIF, LIN28B, LINGO1, LLGL2, LMBR1, LMBR1L, LMBRD1, LMNA, LMO4,
LNX1, LOC102724560, LONP1, LONRF2, LPIN1, LPIN2, LPL, LRCH2, LRFN5, LRP10, LRP12, LRP6, LRRC42, LRRC61, LRWD1, LSM3, LSM8, LSR, LTBP3, LTK, LYVE1, LZTR1, MACC1, MACO1, MAD2L1BP,
MADD, MAFA, MAFF, MAFG, MAGEA1, MAGEA12, MAGEA3, MAGEA6, MAGEA9B, MAGEB1, MAGEB2, MAGEC1, MAGEC2, MAGEF1, MAMDC4, MAML2, MAN1A1, MAN2A2, MAP1LC3B, MAPK1, MAPK15, MAPK8IP1, MAPK8IP3, MARCHF3, MARCHF6,
MARCHF8, MARCKSL1, MARS1, MARVELD1, MATCAP1, MBD6, MBOAT2, MBOAT7, MC1R, MCAM, MCL1, MCM3AP, MCOLN1, MCRIP1, MCRS1, MCTS1, MCUR1, MDK, MEA1, MED15, MEF2C, METAP1, METTL25B, METTL9, MFGE8,
MFN2, MFSD11, MGA, MICAL2, MICALL2, MIDN, MIEN1, MIF4GD, MIGA2, MIMS2, MINDY4, MKRN1, MLF1, MLLT10, MLLT11, MLXIP, MMADHC, MMP14, MOB3B, MOCS1, MOGAT3, MORC1, MORN4, MOV10, MPC2,
MPZL1, MRAP2, MRNIP, MROH5, MRPL10, MRPL40, MRPL45, MRPL49, MRPS16, MRPS18A, MRPS21, MSMO1, MTA2, MTCH1, MTERF2, MTFR1L, MTHFD2L, MTHFR, MTMR9, MTSS2, MUC1, MUSK, MVD, MVK, MXD1,
MXD4, MXRA8, MYEOV, MYH10, MYL12A, MYL12B, MYL4, MYL6, MYLK3, MYO18B, MYRF, MZF1, NAB2, NAIF1, NAMPT, NANOS3, NAP1L1, NAP1L4, NAP1L5, NAT9, NBPF4, NBPF6, NBR1, NCAM2, NCKAP1,
NDFIP2, NDST2, NDUFA1, NDUFA2, NDUFA5, NDUFV2, NEBL, NECAB3, NECTIN2, NEDD4L, NES, NFE2, NHERF2, NHSL3, NIPA1, NIPSNAP3A, NIT1, NLRP1, NLRP4, NME3, NMT1, NMU, NNMT, NOSTRIN, NOTUM,
NPEPPS, NPLOC4, NPRL2, NPRL3, NQO1, NQO2, NR1H4, NR2F2, NR6A1, NRBP1, NRBP2, NRDC, NRIP1, NRSN2, NT5C3B, NTRK1, NUB1, NUDT12, NUP214, NUP62CL, NUTF2, OAT, OBSCN, OBSL1, OCIAD1,
ODF2, OIP5, OPHN1, OPLAH, OR10Z1, OR2AT4, OR2B6, OR51B4, OR51B5, OR51I2, OR52D1, OR8G3, OR8G5, ORMDL3, OSBP2, OSBPL9, OSER1, OSGIN1, OSR2, OSTM1, OTUD5, OTUD7B, OXLD1, P2RX2, P2RX6,
P2RY1, PABIR3, PABPC1L, PABPN1L, PACS1, PAEP, PAGE1, PAGE2, PAGE2B, PAGE5, PAIP1, PAIP2, PALM3, PARD3B, PARP12, PASD1, PAX6, PAX9, PCDHA4, PCDHB16, PCDHGA3, PCSK1N, PCSK9, PCYT1A, PDCD10,
PDE3B, PDE4A, PDE4DIP, PDLIM1, PDLIM5, PDLIM7, PDXK, PEAR1, PELI1, PEMT, PEX6, PFDN5, PFKM, PGAP2, PGBD2, PGGHG, PGM3, PGPEP1, PGR, PHACTR1, PHF19, PHF21A, PHGDH, PHLDB1, PHYHIP,
PI4K2A, PI4KA, PI4KB, PICALM, PICK1, PIEZO1, PIGS, PIGV, PIM2, PIP4K2C, PITHD1, PITX1, PKN3, PLA2G12A, PLCD1, PLCD3, PLD3, PLEKHA4, PLEKHA5, PLEKHH3, PLEKHM2, PLIN2, PLK3, PLSCR4, PLXNA3,
PLXNB2, PMM1, PMPCB, PNCK, PNPLA8, POGLUT2, POLR2G, POLR2H, POLR3GL, POPDC3, POTEC, POTEE, PPARD, PPIL2, PPM1F, PPOX, PPP1R14A, PPP1R15A, PPP1R16B, PPP1R3C, PPP2R5C, PPT2, PRADC1, PRDM9, PRDX1,
PRDX2, PRDX5, PRICKLE1, PRKAB1, PRKAR2B, PRKCA, PRKD3, PRKRIP1, PRNP, PROS1, PRPF38B, PRR16, PRR29, PRRG1, PRSS2, PRSS21, PRTFDC1, PSMA5, PSMB1, PSMB5, PSMC2, PSMC3, PSMC5, PSMD2, PSMD9,
PTDSS2, PTGFRN, PTH2R, PTMS, PTP4A2, PTP4A3, PTPN1, PTPN18, PTPRH, PXDC1, PXDN, PYCR1, PYGO2, QPRT, R3HDM4, RAB11FIP1, RAB13, RAB1B, RAB40A, RAB6B, RAD51, RAI14, RANBP1, RANBP9, RAP1B,
RAP1GAP, RAPGEF2, RAPGEF6, RASGEF1A, RASIP1, REDIC1, REEP5, REEP6, RELN, RER1, RETREG3, REXO2, RFC4, RFESD, RFPL4A, RFPL4B, RGL2, RGPD2, RHAG, RHBDL1, RHOB, RHOC, RHOH, RHOT2, RHOXF2,
RHOXF2B, RIC8A, RING1, RINT1, RIOK3, RIPK1, RIPK2, RIPOR3, RMC1, RMDN3, RMND5B, RNASE1, RNF10, RNF138, RNF14, RNF145, RNF157, RNF168, RNF181, RNF182, RNF19B, RNF223, RNF5, RORA, RPL14,
RPL15, RPL36A, RPL39, RPP21, RPS4Y1, RPS6KL1, RPSA, RRAD, RRAS2, RSRP1, RTCA, RTKN, RTL10, RTL8C, RTN2, RTN3, RWDD2A, S100A13, SACK1A, SACK1H, SAGE1, SAMD4A, SAMSN1, SAR1B, SARS1,
SBK3, SCAND3, SCN9A, SCYL1, SDC3, SDCBP, SDSL, SEC14L1, SEC22C, SEC24C, SEL1L3, SELENBP1, SEMA4B, SEPTIN11, SEPTIN5, SEPTIN6, SEPTIN8, SEPTIN9, SERPINB6, SERPIND1, SERPINF1, SERTAD1, SESN2, SFTPA2, SGMS1,
SGSM3, SH2B3, SH2D2A, SH3BGRL2, SH3D19, SH3GL3, SH3GLB2, SHB, SHC2, SHISA8, SHROOM1, SHTN1, SIDT2, SIRAL2, SIRT3, SIRT7, SIX5, SKA1, SLC10A3, SLC12A7, SLC13A3, SLC1A5, SLC22A23, SLC25A1, SLC25A15,
SLC25A21, SLC25A25, SLC25A3, SLC25A39, SLC25A42, SLC25A5, SLC29A2, SLC2A1, SLC2A3, SLC2A8, SLC30A10, SLC35E2B, SLC35G1, SLC36A1, SLC38A1, SLC38A2, SLC38A5, SLC39A7, SLC3A2, SLC40A1, SLC43A2, SLC46A3, SLC4A2, SLC60A2, SLC66A1,
SLC6A19, SLC6A8, SLC6A9, SLC7A8, SLCO2B1, SLFN14, SMAP2, SMARCAL1, SMIM29, SMIM30, SMOC2, SNAP23, SNAP29, SNCG, SND1, SNRPN, SNTA1, SNX15, SNX19, SNX3, SNX9, SOAT2, SOCS1, SOCS2, SOD3,
SORBS1, SORT1, SOX5, SP6, SP8, SPACA6, SPAG5, SPAG9, SPATA31A6, SPECC1, SPHK1, SPMIP1, SPRR2D, SPRY4, SPSB3, SPTA1, SPTB, SQLE, SQSTM1, SREBF1, SREBF2, SS18, SSBP2, SSBP3, SSX1,
SSX2, SSX2B, SSX2IP, SSX4B, ST3GAL2, ST6GALNAC1, STAMBP, STARD4, STARD8, STAT2, STAT3, STAT5A, STAT5B, STAU1, STEAP1B, STIM1, STK25, STK40, STRADA, STRBP, STRIP2, STX2, STX3, STX5, STXBP2,
STXBP6, SUCLG1, SUDS3, SUN1, SUOX, SUPT6H, SUSD1, SVIP, SWI5, SYAP1, SYBU, SYNRG, SYVN1, TAC4, TACR1, TADA3, TAF13, TAF7, TAFA2, TAL1, TANGO2, TARBP2, TARS1, TBC1D17, TBC1D25,
TBC1D3I, TBC1D7, TBPL1, TBX18, TC2N, TCEAL1, TCF15, TCP11X2, TEAD4, TEKT4, TENT5B, TES, TEX11, TEX15, TEX54, TFAP2A, TFDP2, TFE3, TFPI, TFRC, TGFBR3, THAP7, THRB, TIMELESS, TIMM17B,
TIMP1, TIPARP, TJP2, TK1, TKFC, TLE5, TLR6, TM7SF2, TMBIM1, TMBIM6, TMC6, TMEM120B, TMEM135, TMEM14B, TMEM14C, TMEM150A, TMEM179, TMEM217, TMEM263, TMEM273, TMEM41A, TMEM50A, TMEM63B, TMEM80, TMEM9,
TMEM98, TMOD1, TMPRSS11D, TMSB10, TMUB1, TMUB2, TNFAIP1, TNFRSF12A, TNNI3, TNNT1, TNXB, TOP3B, TOR4A, TP53TG3F, TP73, TPGS2, TPMT, TPST2, TRADD, TRAF4, TRAFD1, TRAM1L1, TRAPPC14, TRAPPC4, TRAPPC6B,
TRIB1, TRIB3, TRIM11, TRIM39, TRIM41, TRIM58, TRIP10, TRIP6, TRMT2A, TRPS1, TRPV2, TRUB2, TSG101, TSPAN13, TSPOAP1, TSPYL1, TSPYL6, TTC39A, TTC7B, TTLL12, TUBA1A, TUBAL3, TUBB, TUBB2A, TUBB6,
TUBG1, TUBGCP2, TUT1, TXN2, TXNIP, UAP1, UBAC1, UBALD2, UBB, UBC, UBE2E3, UBE2F, UBE2L3, UBFD1, UBL4A, UBXN10, UFD1, UGCG, UNC13D, UNC5B, UQCRH, UQCRQ, UROD, USO1, USP20,
USP42, VANGL2, VDAC2, VEGFB, VEPH1, VGF, VIM, VMA12, VMA22, VMP1, VPS25, VPS26A, VPS29, VPS9D1, VRK3, VSIG2, VWA5A, VWDE, WARS1, WASL, WBP2, WDR26, WDR35, WDR45, WDTC1,
WEE1, WHR1, WNK4, WNT5B, WSB2, WT1, XIRP1, XKR3, YBEY, YBX3, YDJC, YES1, YIF1B, YOD1, YPEL4, YPEL5, ZBTB10, ZBTB17, ZBTB22, ZBTB38, ZBTB5, ZC2HC1A, ZC3H7B, ZDHHC11, ZER1,
ZFP36L1, ZFPM1, ZFPM2, ZFYVE19, ZIC2, ZKSCAN2, ZMYND8, ZNF112, ZNF117, ZNF205, ZNF215, ZNF239, ZNF266, ZNF280A, ZNF280B, ZNF282, ZNF30, ZNF311, ZNF329, ZNF347, ZNF385A, ZNF425, ZNF426, ZNF440, ZNF485,
ZNF501, ZNF502, ZNF512B, ZNF513, ZNF544, ZNF572, ZNF599, ZNF630, ZNF697, ZNF711, ZNF717, ZNF721, ZNF74, ZNF888, ZSWIM8, ZWINT

Down-regulated or lower (1342):
KLF13, DUSP7, HOXA9, SHISA2, PLEK, TRIM22, LYZ, YY1, TMED3, SH3BP1, RRM2, HSPA9, HMGB3, CLTCL1, SLC7A8, SYN3, SEC63, C8orf33, RAB33B, IL17RE, FAM107B, GLG1, ARRB2, RFLNB, ING1,
ENTPD6, GINS1, MIURF, TNFAIP8, CIB3, TGFBR2, INSM1, SERPINB8, RAP1GDS1, PIP5K1A, CTNNB1, GRB10, CARS2, CHSY1, CITED2, SNN, GCLC, PARP3, LAMC1, APP, CLEC1B, MACROH2A1, CDCA7, DNAJC5, TMEM170B,
MOB3A, ARHGAP20, BPI, GSDMD, ZFYVE26, TRIM26, PON2, KDM1A, VDR, CYTH4, ARHGAP17, NRROS, C1orf162, DPP8, NXF3, DARS1, RFC3, SEPTIN7, DHX37, HSP90B1, TRA2B, CD99, NCF2, ZDHHC6, SIGLEC6,
XYLT2, REXO4, LEO1, DUT, PIK3AP1, B2M, ANKRD27, CPNE1, TFB2M, SAMD9, PPP2R2A, DYNC1I2, MPRIP, CIDEB, MX2, UNG, DNMT1, GNPDA1, PYROXD1, NUP62, CLSTN1, OAZ2, POFUT1, USP13, JADE1,
RCBTB1, IFI16, TUBA4A, NSF, PEBP1, ACTR3, RAD54B, INTS14, FARSB, HSPD1, BARD1, WDR3, NFATC2, LAMP1, CACNB3, FASTKD2, TSNAX, SNRPD3, DISP1, RUNX3, PELI2, DOK3, TMEM254, IWS1, GK,
CASZ1, CKAP2, TSHZ3, RCAN2, NXPE3, DNAJC3, CD83, SCPEP1, MCCC1, FOXM1, CTSS, UBE2L6, TGM5, SCAPER, PCID2, KDM4A, SHOC2, IDH2, XPNPEP1, FARP1, MAP2K3, TNRC18, MMP28, TMEM255B, CD47,
MYB, TMEM201, SRSF1, MAT2A, KANK1, CCT4, CLK3, MTHFD1L, PDE7A, EMILIN2, UQCC1, P2RY8, SLC44A1, FOSL2, RUFY1, RTL6, MYO7A, BAHCC1, ZNG1A, PLD6, UAP1L1, PECAM1, HMG20A, CCNJ, BZW1,
ADGRE2, ADGRE5, ORMDL1, SETMAR, FAM81A, QTGAL, ABHD17B, UBE2E1, NBPF3, PTPRA, PRRG4, GMIP, ACOD1, NPTXR, AKNA, MPP7, IFT54, FOXN4, PUM3, SF3A3, DDOST, TAF1A, MS4A14, CDC42EP3, ITGA5,
TM9SF4, RCSD1, TNPO2, TMED10, ATP6AP2, GALNT9, NANP, UQCRC2, POLR1F, GM2A, RFX5, GAK, ADAMTS9, PSAT1, RTF1, MCM3, BAG5, OTUB2, PIF1, QSOX1, CIAO2A, CASP4, MAPRE1, RIOX2, MED4,
EHMT2, AP1M1, KATNAL2, OLA1, NUP88, RIBC2, IL17RA, ADAM22, SCO1, TPSB2, PPP1R9B, TM7SF3, CDON, GIT2, CRLF2, TSLIG3B, ADGRA3, MAN2B1, HDHD5, CUTC, THBD, MCTP1, LPAR2, MLC1, LPCAT1,
ST3GAL1, TMEM266, ACSL5, TNN, PRKCE, ARTN, TSC22D3, MAP10, APOL6, IFRD2, SMAD6, PPTC7, RPL7L1, TGIF2, PLPP5, APEH, PFKP, NXT2, TLE4, BCKDHA, TRIO, FAH, CYB5D1, NFIX, FTSJ1,
COX11, SOAT1, FAM120C, GTF2F2, UHRF1, BTN3A2, ZCCHC3, RNASEH1, CYSLTR1, SMPD4, STOM, HADH, OSBPL1A, FGR, SAXO6, ANXA6, ESF1, TONSL, PRAM1, DNMT3A, GLMN, DDX24, SLC45A4, ZNF773, MEF2D,
BRD3, RILPL2, ADCY8, ALDH18A1, RPN2, GPALPP1, LAPTM5, TIPIN, ZNF629, FTO, NIPAL2, BCL2L11, SNX27, RCC2, CD68, PLCB2, MGAT5, NLRX1, E2F6, NDUFAF6, CYP1A1, LMO1, SND1, PSIP1, RPIA,
VSIR, ID2, PA2G4, NUDCD3, KCNH8, ACSL1, CCR1, ZNF362, AGPAT5, ICOSLG, PSMA8, TASL, RNASE12, DGKD, SLC12A9, LGALS9, BRME1, DENND1A, AGAP2, IMPACT, NCF4, FCF1, EIF2A, CRTAP, SHROOM2,
UBE2Q2, DGAT2, AP5B1, SAPCD2, VGLL4, SOX12, FEM1B, MAPKAPK2, TFDP1, CHAMP1, TOP2B, CPT1A, SIPA1L3, CCN3, CDADC1, HENMT1, SMNDC1, GPN1, PKN1, PSME1, LTB4R2, CCDC25, UPF1, APLP2, NOP14,
BCL2, ABCE1, TMEM230, CPNE4, STK17B, CEBPZ, BPNT2, TMEM123, ZNF550, NFKB1, PXK, CSF2RB, ETS2, COL28A1, PHACTR3, TBC1D8, PRDM13, STIMATE, THUMPD2, GPT2, LYAR, INPP5D, CTSC, SLC39A6, RSU1,
DDB2, NT5C2, ITM2B, RFX2, TLN2, NAV2, FEZ2, JADE2, GPR84, PLEKHO2, CNIH3, NUBPL, CCL23, BIN2, P3H1, BRI3BP, CDC20, EMC1, YWHAG, PSTPIP1, PLEKHB2, TMEM185B, GYS1, NEDD9, RNF20,
EXTL3, RGS12, WDR90, TWNK, PHF7, EOGT, ELMO1, MYO1F, YPEL2, CD33, TLE3, MCCC2, GLS2, SLC26A2, ZFP92, PPP4R4, RAI1, KAZN, PCDHB11, GYG1, DHRS7, CDIP1, ADGRL1, SLC9B2, EIF5B,
SF3A1, STEAP3, APBB2, KIF21B, EIF3A, CMTM7, RPS6KA1, COX8C, ZMYM3, COTL1, ARHGAP27, SEMA4D, THRA, CENPA, DHPS, SERPINB1, PRNP, MFHAS1, SELENON, LATS2, ANP32A, ZNF416, MARS2, PTPN6, DHX15,
PITRM1, ARID5A, C2orf69, NUCB2, PCIF1, HM13, INSR, NAV1, FAM120A, PARP10, RNF24, RABL3, HLA-E, PCCA, ARMH3, HCLS1, ACAD9, FAM168A, SH3BGRL, RPN1, SH3KBP1, SF1, MS4A3, FUT8, NECTIN1,
LIN9, CLEC4D, HEG1, DLX1, RBM3, EMC2, POLR1G, ARPC2, FOXP4, LMO7, SUCLA2, PGM1, PCBP3, NAA50, SLC43A3, CD244, DDX18, POU2F2, MYD88, IL27RA, SFXN2, LAIR1, WDFY2, GEMIN6, NONO,
EPOP, RAB11FIP5, NEIL3, PTGR3, WWC3, JAG1, VPS35, PMM2, FAM32A, GALNT2, NIT2, ABRACL, CYP4V2, GRAMD4, SLC16A9, UCHL5, CDV3, ZNF395, CERS6, TRIM35, RUVBL1, ZNF549, ST6GALNAC3, GUF1, PLAUR,
SIRPA, TNF, SNX2, SEMA4A, PTGER2, PRDM8, ZNF337, IARS2, SLC26A9, SLC25A29, STK10, SLC25A12, ARHGAP23, BCL11A, BTBD1, EDEM2, PDIA6, HSPH1, KANTR, ZBTB2, CHD3, FBXL16, UHRF2, ARHGAP30, LLPH,
IFFO1, NAT10, LITAF, CAB39L, RAB4A, KPNA1, ARL11, CLYBL, WDR75, YWHAB, CSNK2A2, CGAS, PLAA, MRPL3, MYC, DARS2, TRIOBP, TMCO4, MAP3K5, TBC1D9B, SGK3, TMC8, ZC3H15, OSBPL5, ACAP1,
VAV1, ATOH8, PDIA5, COQ10B, IGF1R, PPAN-P2RY11, SCGB1D1, CBX6, HERC5, NAAA, ZNF597, CARD8, TAF1B, MCMBP, EEPD1, SWAP70, PARP1, PFKFB3, HEBP1, NOMO1, MANEAL, PDZD8, NCAPH, TARBP1, ALOX5AP,
MXI1, TASP1, SNX1, ZNF71, CPNE2, GPCPD1, RAB27B, MAP3K15, UBA1, SIGLEC5, XRCC5, RBL1, CYRIB, NAGA, KDM2B, SH3BP2, TOE1, BAZ1A, IPO4, FKBP4, CD37, MYBBP1A, COPS2, FLII, GLO1,
KBTBD11, BEND3, FNBP1, CSGALNACT2, TEX30, PHF14, DBI, SLC25A15, EIF1AX, S100A4, TNFSF14, SLFN11, PMS1, MLKL, SRRT, NEMP2, NADK2, TRIM14, TMEM14A, LRRC40, RBM6, GLYAT, ENAH, SF3B6, SLC25A30,
IRF5, BRD4, B3GALNT2, PCNA, C12orf75, CLPX, NOL6, SLC16A3, RPE, PLPBP, PRPF3, GRK3, ARGLU1, TMEM42, TSPAN3, ARB2A, TRAF3, USP4, APMAP, ADCY9, HOXA11, LPAR4, RABEP1, DAG1, DERA,
CCDC150, GALNT3, CDK18, NFAM1, SLC39A11, LCP2, CNOT7, GTF2H3, DDX27, RRAGD, XYLT1, EBPL, SPRY2, DNAJC10, IPO5, CPSF3, WDR82, SLC4A11, GFI1, MIS18BP1, PDSS1, ABHD10, TEX2, SLC7A5, MORF4L1,
SIGMAR1, IFFO2, GAS1, LILRA2, B3GLCT, LMAN2L, SMN1, CRNKL1, PLXNB1, MVB12B, KIAA1549, THSD1, MCU, MGAT4A, DEPDC1B, TSR1, ISG20L2, ERC1, UBE2C, RNASEH2B, DIS3L2, ARHGEF6, ABR, WDR6, CXorf38,
DENND2D, CLASP1, HNRNPC, SLC9A9, RFTN1, PYGL, TLCD3A, METAP1, PRMT2IP, CCZ1B, PREX1, IKZF1, RMP64, CUL4A, SMIM3, NLN, RCC1, SLC1A4, MGLL, ZMYND11, ANP32E, IAH1, MSTN, CWC22, TMTC4,
PTPN7, PGK1, RXRA, TNFAIP2, MRAS, UBE2V2, CTDP1, PDHA1, KIF22, VASH1, DCAF1, HSPA5, RTEL1, HOMER2, USP1, LRRFIP1, HACD3, UBTD2, BDH2, KAT14, PHF10, PPP6R1, CTDSPL2, ACTN1, CCDC92,
CALHM2, SKA3, TPM3, SETD3, YWHAQ, HOXA3, COMMD3-BMI1, SLC28A3, NSMAF, KRI1, NPTN, SERTAD2, ZNF710, EARS2, PPT1, ADARB1, HYOU1, QTMAN, PHF20, RNF227, ZNF146, GNAI2, NDRG1, IVD, ASIC1,
ARHGEF18, PNPT1, NRP1, PTDSS1, B4GALT5, SCN5A, MAP3K21, MTHFSD, SMARCA2, TFAP2E, PYDC1, HADHA, POGLUT3, APOBR, TIMCC, LFNG, TTLL4, SLC43A1, NEK3, MAST3, ADGRA2, FUT4, FNDC3A, UBA3, MGST1,
KCNAB2, SLCO4A1, TMED8, HNRNPK, MMS19, MERTK, ANKRD44, APOBEC3B, ACOX2, VPS36, LTV1, CALM1, NOG, ZNG1B, UCK2, RBBP7, METAP1D, GFM1, DBR1, USP8, ESD, NOP58, IRF8, ZC3H13, IVNS1ABP,
ADPGK, ZDHHC2, COL4A2, SCCPDH, RALB, TMEM65, LAMP5, RHOF, PTBP1, CCNB2, STK39, DDX60L, ARHGEF1, IL6R, LPCAT2, TPCN2, ATG16L2, RRP12, RAB8A, PALLD, HNRNPA2B1, GPNMB, SSRP1, PACC1, GGCT,
ATG3, RHOA, TMX4, MARCKS, TSPAN2, CCDC43, DPYSL2, STK17A, FAM135B, CTSA, UXT, RCBTB2, NOP9, PRR15, LRCH1, GOLM1, GTF2E1, ACSS1, MOB4, HAT1, PNO1, TOMM70, RBM39, TBC1D2B, S100B,
C1orf198, WDR4, NOP2, TRMT6, SORD, SLC29A4, CD300LB, ABCC2, SLC39A14, IKBKE, SNUPN, TRPM2, ARHGDIB, ASAH1, PTPRU, FBXO41, BDH1, PPM1B, LGALS3, ATRN, FABP5, DGLUCY, LMNB1, RRP1B, DHX35,
SEC14L3, CHERP, UNC93B1, TXNDC5, BCKDK, SQOR, MAN2B2, LPXN, IRS1, DOP1B, PSMD6, SFPQ, LOC102724428, PAPSS1, MTHFD1, CDCA7L, ZNRF3, CERS1, CABLES2, GLT8D1, CLUH, HGSNAT, PYROXD2, NOD1, RNASE7,
RBMS1, GMFG, HACD2, MMP2, BORA, CLN6, FKBP1A, CPSF2, POLA1, CD36, CCAR2, EIF2S1, TSLIG3A, CHCT1, PTGS1, IRF2BP2, STING1, PTPRJ, RFX8, MAGED1, ANKLE1, EIF4E3, ERCC2, NOLC1, PRL,
CAMKK2, M6PR, CD44, GRWD1, TPCN1, HIF1AN, DPH2, NCK2, ARHGEF17, MROH1, TRAK1, VKORC1L1, NPM1, WAS, PRR19, PIGM, VPS16, DIS3L, DUSP6, TMX1, SLC25A32, LDHA, KIF23, ANKRD28, NAA20,
LGALS12, ENG, SYNE3, GTF3C3, OLFML2B, KCNA3, PIMREG, GPATCH4, MESD, FUS, MYADM, PITPNC1, C1orf21, TECPR2, GSAP, ERLIN1, TP53I11, PVR, DCTN1, POU4F1, TNFSF13B, LIMD2, DEF6, NIFK, ZNF747,
ADSS2, PLD4, MCM6, ILF3, KLHL6, MLEC, PODXL2, SF3B1, ZBTB7A, SUMF1, MEIS1, RBM15B, TAOK3, QTRT2, PDHB, NOMO3, CXCR2, TBC1D1, RUNX1, PLAU, SNRPB2, IDH3A, OPRK1, UTP23, RGS18,
MBTPS1, POLR1B, PTAFR, GPR183, NUDT19, DNAAF5, MRC2, CTCF, MAPKAPK3, PLCG2, SNX5, ERICH1, FAR2, SMARCA4, NDST1, PKNOX1, FOXRED2, SPG21, EWSR1, PYHIN1, KRT81, OBI1, DGKZ, PDCD7, EIF4G1,
PSMA4, PDIA3, SP100, FADS2, TMA16, GEMIN4, IFNGR2, CRAT, HNRNPUL1, ACP3, CLINT1, ARHGAP15, XBP1, MSTO1, CD82, NEK6, ELOF1, ANKRD35, APLN, PTPN9, SUN2, SLC5A6, FAM53B, GALNT14, QRICH1,
KCNN4, EPDR1, CPVL, NPEPL1, PLPPR2, ASS1, ZNF438, SPART, SYK, NPRL2, PRKCD, CERK, DOCK2, MCM7, HDGF, PHF11, DLEU7, ADAMTS7, ICAM3, GPR180, ACTR8, HMGB2, STT3B, TCTN3, CSRP1,
CMSS1, TASOR, PFAS, FOCAD, PLXND1, IL2RG, QARS1, ARRB1, CCPG1, FGD3, HDAC2, UXS1, ARHGAP9, PRPS2, TOR1AIP1, CHRFAM7A, INF2, RRS1, CCT3, ADNP, POLM, DOT1L, MRPL44, KHDRBS1, LRRC3,
SRSF6, WBP11, NETO2, APH1B, TBXAS1, TM9SF2, SFXN3, CD4, MAP3K13, LRP8, MPHOSPH10, FAM78A, TROAP, NOCT, CNTNAP4, HOXA6, H6PD, HOXC4, RETN, IDH1, RAD21, PLA2G4A, SLC38A10, RASA3, B3GNT2,
TNFRSF1A, CEACAM21, EXOSC2, SEC14L2, KPNA3, GALNT1, WDR43, SEC23B, PPP3CA, CEACAM4, MDFIC, MEX3C, KBTBD6, GLRX, GAA, UBE2Q1, KHSRP, GNL3, PODXL, NOP56, PRR3, XPO6, RUNX2, ZRANB1, CD300LF,
PHKA2, NSD2, RCN1, BNIP2, IQCE, HMGB1, FITM2, ETV6, MAK16, HS6ST1, NFE2L3, ERCC5, FHIP2A, HNRNPR, TAX1BP1, ESYT2, PDK3, MYH9, ATG7, RAP2A, INPP4A, HACD1, SERBP1, PIK3R1, RHOBTB2,
PACS2, ARHGEF2, GADD45B, IL10RB, TUBGCP3, AK8, APPL1, SELPLG, RAD18, EDC3, STX16, EFR3A, AIF1, IL4R, KIAA0930, ESCO2, RRBP1, SYNGR1, SIRPB2, TPX2, MCM4, ARHGAP4, IQCJ-SCHIP1, ARHGEF40, SMC3,
URGCP, C11orf21, PPFIBP2, GBE1, SORBS3, STK24, ABCD3, SKAP2, NBPF8, CHD1L, CLPB, ARHGEF10, MINAR1, SNRK, TGFBRAP1, LACC1, PPP3R1, IRS2, HOXA13, ITSN1, ISY1-RAB43, TPM4, STAC, LRRC8D, TSHZ1,
GLUL, CNNM3, NLRP3, DIS3, INCENP, ST8SIA4, GNA12, HPSE, ANPEP, COLGALT1, LZTS1, KCNK6, SEPSECS, HNRNPDL, OAS3, AGTPBP1, IMPA1, DYSF, GRIK3, MEGF9, GTF3C1, AK2, HLTF, HOOK2, CRTC1,
PRSS12, ZNF536, TTYH3, MS4A7, PSME3, TOX, FKBP7, AP1AR, NOL10, CLEC12B, KCTD15, PALB2, SUPT16H, UBAC2, RFT1, SKI, COQ8A

Gene set: GSE201309 5 V 3 MATRINE HUMAN
Study: GSE201309
